Organism: Mus musculus
Source: Enrichr library RNAseq Automatic GEO Signatures Mouse
Set type: genes differentially expressed between conditions of a GEO RNA-seq study

Up-regulated or higher (250):
Muc4, Adgrl3, Kcne3, Atl2, Slc6a14, Smoc1, Usp49, Rcc2, Asz1, Gsap, Tnfrsf11b, Slc9d1, Galnt6, Adam9, Pld1, Acsm3, Prrg4, Plscr1, Klhdc7a, Niban2, Bace1, Atp6v0d2, Ippk, Vopp1, Ppip5k2,
Ppp1r3b, Colgalt1, Naip1, Slc7a7, Pgm2l1, Iffo2, Fam124a, Eva1a, Adam10, Prss32, Atp2b1, Sh3bp4, Cldn7, Alcam, Muc13, Napepld, Spred2, Sprr2a3, Onecut3, Prom1, Epcam, Reg1, Galnt7, Dock11, Noxo1,
Cdc14a, Fem1c, Enc1, Il1rn, Kif21b, Shisa2, Scara3, Bcl11b, Cfi, Tlcd3a, Adam28, Liph, Plekhg1, Vav3, Sema4d, Slc25a24, Cd14, Il18r1, Itprid1, Tspan14, Minpp1, Otop3, Sestd1, Pir, Lipt2,
Ccnd1, Ociad2, Hivep3, Wars1, Rassf6, RP23-281F13.1, Dlg5, St3gal4, Pax9, Zfp704, Gfpt1, Man1a2, Eps8l3, Axin2, Ggcx, Hgfac, Slc28a3, Tmprss4, Pglyrp1, Gm379, Lzts3, Kbtbd11, Itih2, Apobec3, Slc13a2,
Atp10b, Myo6, Clu, Plekha2, Dock4, Tacstd2, Cldn2, Eps8, Cdk19, Cyp4f40, Rin2, Gch1, Atp6v1b2, Casp1, Ncstn, Setbp1, Urah, Abo, Il36a, Cd44, Sdc1, Erbb3, Enpp1, Tmc5, Atp2c2,
Tnfsf13, Casd1, Naip5, Fras1, Pold3, Cftr, Mansc1, Ceacam1, Acnat1, Pdzk1ip1, Rap1gap, Wnt4, Il1r1, Nptx2, Pdia5, Papss1, Adgrl2, Armc10, Lrp5, Ago1, C130074G19Rik, Sppl2a, Nedd9, Tenm3, Aspa,
Rbbp7, Rnf150, Fmnl2, Synj2, Pigr, Mpzl1, Gpa33, Mrtfb, Ephb3, Ehf, Plekhs1, Ptger4, Sftpd, Lpar6, Crot, Ptgs2, Plk1, Pdia4, Vps37c, Hpse, Runx1, Fat1, Wnt1, Rcbtb1, Kcnk1,
Epha4, Slc35a3, Prkab1, Dnajc10, Ggt6, AIM1, Blnk, Glg1, Auts2, Camk2n1, Tnfsfm13, Wfdc1, C1galt1, Rgs17, Cdcp1, RP24-560O24.2, Cxcr4, Ttc9, P2rx4, Scml4, Grk3, Prex1, Hacd4, Sox2, Nfatc2,
Scmh1, Sh3rf1, Sh3pxd2b, Rdh10, Elovl5, Cda, Sox9, Tm9sf3, Gkn3, Galnt1, Smpd3, Capg, Plch1, Fam20a, Clrn3, Ccdc141, Il17rd, P2ry10, Cfh, Ptprn2, Suco, Reep6, Slc67a2, Krt7, Fam117b,
Ptges, Bkgd, Klf5, Abca5, Slc39a8, Mgat4a, As3mt, Cdk6, Tspan12, Ddhd1, Brca1, Golm1, Ephb2, Pou2af1, Cd9, F5, Noxa1, Gpx2, Unc5cl, Sh3kbp1, Tmem236, Ly6d, Fcamr, Myo3a, Runx2

Down-regulated or lower (250):
Abat, Acacb, Acat1, Acot13, Adamts10, Adgrl1, Adhfe1, AI464131, Ak1, Ak4, Amotl2, Amy1, Anpep, Aplp1, Arhgap22, Arhgap6, Arhgdig, Arhgef4, Arhgef6, Asap3, Atp5mc1, Atp5mf, Atp5mg, Atp5pd, Atp5pf,
Axl, BC024139, Bckdha, Bckdhb, Bex4, Bmpr1b, C7, Cap2, Cat, Cdk5r2, Cdkn1c, Celf3, Cfl2, Chchd10, Chchd7, Chgb, Ckb, Clic6, Cnn3, Col11a1, Col4a3, Col6a1, Col6a2, Col8a2, Cox4i1,
Cox6b1, Cox6c, Cox7a1, Cox7a2, Cox7b, Coxfa4, Cplx2, Crat, Creg2, Cryab, Cygb, Cyth3, Dbn1, Dennd5a, Des, Disp2, Dnajb5, Dnm1, Gpt, Dpt, Dtna, Dtnbp1, Eci1, Eef1a2, Eln,
Entrep1, Etfa, Fabp12, Fabp3, Fah, Fam117a, Fam161a, Fam234b, Fbln2, Fbxl16, Fbxo41, Fcho1, Fermt2, Fgfbp1, Fkbp6, Flnc, Fxyd6, Gabarapl1, Galk1, Gas6, Gbp2, Gcdh, Gfra3, Gga2, Ghrl,
Gjd2, Gm11627, GM15662, Gm21981, Gm2a, Gmpr, Gng4, Gprasp2, Gpx3, Gstt1, Hagh, Hdgfl3, Hdc, Hibadh, Hsd17b10, Htr3a, Idh2, Igfbp2, Il11ra1, Ina, Inka2, Insrr, Iscu, Isl1, Isyna1,
Kank1, Kank2, Kcne2, Kdm1b, Kirrel2, Kyat3, Lama4, Ldb3, Ldhb, Lpl, Man2a2, Gck, Mapk8ip1, Mapre3, Matn2, Mccc1, Mccc2, Mcee, Mcrip2, Mgp, Cblif, Mtss2, Myh10, Mylk, Nacad,
Ndrg2, Ndufa11, Ndufa13, Ndufa5, Ndufa8, Ndufa9, Ndufb10, Ndufb7, Ndufb8, Ndufb9, Ndufc1, Ndufs3, Ndufs5, Ndufs8, Ndufv2, Necab2, Nfasc, Niban1, Nudt11, Palm3, Pcp4l1, Pdia2, Pdlim4, Peg3, Pgap4,
Pgc, Pla2g1b, Pld3, Plekhb1, Pnma8b, Popdc1, Ppm1e, Prdx5, Prkab2, Prlr, Prnp, Prom2, Prss23, Prune2, Ptms, Rcan1, Rcan2, Rdx, Resp18, Retnla, Rhobtb1, Rnf149, Rundc3a, Runx1t1, Rusc2,
Cd36, Scg5, Scrn1, Sdhb, Septin6, Spp1, Slc16a5, Slc18a2, Slc26a6, Slc27a2, Slc2a10, Slc2a4, Slc6a17, Slc7a8, Smad9, Smarca1, Smarcd3, Snrk, Snta1, Soat1, Sowahd, Sparcl1, Sst, Stard13, Svep1,
Syne1, Synm, Synpo2, Syp, Tacc1, Tmcc2, Tmed6, Tmem151a, Tmem161b, Tmem171, Tmem86a, Tmem89, Tnfrsf19, Tnni3, Tpm2, Tsc22d3, Ttc7b, Unc5a, Uqcrb, Uqcrfs1, Usp2, Vegfb, Vtn, Vwa5b2, Yars1

Gene set: Myd88 Inducing Tlr2 Cd14 GSE70135 3
Study: GSE70135
